Organism: Mus musculus (genes given as human orthologs)
Source: ChEA3 benchmark signatures
Content: genes that go up after a single transcription factor is knocked out, knocked down or overexpressed (GEO study)

Genes (307):
ABHD12 ABHD3 ACTB ADCY2 ADCY9 ADD1 ADGRB2 ADGRL1 ALDOA ALDOC ANO3 AP1S1 AP2M1 APOD AQP4 ARL8B ARPP19 ASPHD2 ATL1 ATP1B2 ATP2A2 ATP2B1 ATP2B2 ATP6V0C ATP6V0D1
ATP6V0E2 ATP6V1A ATP6V1D ATP6V1G2 ATRAID B2M BAIAP2 BASP1 BHLHE40 BOK BRINP1 C1QA C1QB C1QC C1QL2 C4B CACNG3 CADM2 CADPS CALM1 CALM2 CALM3 CALY CAMK1D CAMK2B
CAMK2N1 CAMKK1 CAMKK2 CAMTA2 CAPZA2 CAT CAV1 CCK CCND1 CDC42SE2 CEBPB CFL1 CHCHD10 CHGB CHN1 CLPTM1L CLSTN1 CLSTN2 CLU COPS9 COX5A CPEB1 CPLX2 CPNE6 CPNE9
CSF1R CST3 CTSB CTSD CTSS CTXN1 DAGLA DBP DCN DCTN1 DGKB DGKG DIRAS2 DKK3 DMXL2 DNM1 DOC2B DUSP6 EEF1A2 EGR3 EIF4A1 ENC1 ENO2 EPDR1 EPHA4
ERC2 FAM107A FGF13 FKBP1A FKBP8 FRRS1L FTH1 FXYD7 GFAP GJB6 GNG10 GPC1 GPM6A GPX1 GPX4 GRIA2 GRINA GRP H2AZ1 H3-3B HEXB HINT1 HPCA HSPH1 IFITM3
IGFBP6 INF2 IQSEC3 ITGB8 ITM2A KCNAB2 KCNIP2 KCNK1 KCNT2 KCTD4 KCTD6 KLF10 KLF13 KLF9 KLHL2 KLK8 LAMP5 LCT LMO4 LPL LRATD1 LSM11 LZTR1 LZTS3 MAP1LC3B
MAPK1 MAST3 MEG3 MGLL MGP MLF2 MMD MT1A MT2A MYL12B NAPA NAPB NBEA NCDN NCKAP1 NDRG3 NDUFA10 NEDD4 NEUROD6 NPDC1 NPTN NPTX1 NPTXR NRGN NRN1
NRXN3 NSF NTSR2 OCIAD1 OGA OLFM1 OMG PAIP2 PAK1 PCSK2 PDE2A PDP1 PEBP1 PENK PFKL PFN1 PGM2L1 PHYHIP PIK3R1 PKIA PLA2G7 PLCXD2 PLPPR2 PLTP PPFIA2
PPIA PPP1CA PPP1R1A PPP3CA PPP3R1 PRDX6 PRICKLE2 PRKAR1B PRKCB PRKCG PRRC2B PSD PTGDS PTK2B PTPRN RAB15 RAB6A RASD2 RASGRP1 RASL10A RBFOX1 RBFOX3 RGS17 RGS2 RHOB
RIDA RILPL1 RNF112 RNF167 RNF187 RPL10A RPL18A RPL28 RPLP0 RRAGD RTN1 SCN1B SELENOP SELENOW SEMA3E SEMA7A SEPTIN5 SERPINF1 SGK1 SGSM2 SGTB SH3BGRL3 SH3GL2 SH3GLB2 SHISA6
SKIL SKP1 SLC24A2 SLC2A1 SLC30A3 SLC35F3 SLC39A10 SLC7A14 SMIM13 SNPH SNRPN SPATA13 SQSTM1 SRSF5 SSR3 STIM2 STRN4 STXBP1 SUMO2 SUSD4 SV2B SYN1 SYNDIG1 SYNPR TAFA1
TAGLN3 TANC1 TESC THY1 TMA7 TMEM47 TMSB10 TMSB4X TPT1 TRANK1 TSLIG3B TSPAN3 TSPAN7 TSPOAP1 TUBA4A UBA52 UCHL1 UNC5D USP22 VDAC1 VDAC3 VIM VTN WBP2 WDR7
WFS1 YPEL4 YPEL5 YWHAB YWHAE YWHAH YWHAZ

Experiment: HIVEP2 KO MOUSE GSE41307 CREEDSID GENE 3094 UP
